sevoflurane DB01236 human GSE4386 sample 2816
Homo sapiens, Enrichr library Drug Perturbations from GEO

Study: GSE4386
Set type: genes differentially expressed after treatment with a drug or compound
Resource: http://www.ncbi.nlm.nih.gov/geo/

Up-regulated or higher (390):
DNAJB1, APOLD1, HSPB3, CDKN1A, GADD45A, HBEGF, MRPL33, SDCBP, APLNR, MCL1, GABARAPL1, NOMO2, NDEL1, SDC4, TUBB4B, NDUFB11, KLF6, PPA1, ABRA, BEX1, NUAK1, GTF3A, B4GALT5, KLF4, PEBP1,
LONRF3, RASD1, CD93, SELENOK, CFL1, NAMPT, DMAC1, SERTAD1, MIR22HG, LOC100288985, SGMS2, PFKM, NNMT, DCN, PITPNB, HSPB1, MLLT11, CHCHD2, SMCO4, MYLK, NPPB, SLC38A2, C17orf58, SLC19A2, CRISPLD2,
TCIM, TNFAIP3, TMEM70, CRY1, CKM, MAPK6, SOCS3, GPRC5A, DNTTIP2, CH25H, PTDSS1, LDHA, ATP1B1, IRS2, AREG, EGR2, IER3, PTGS2, MYL4, NDUFAB1, IL6, TMSB10, PIM3, TUBA1C, SCHIP1,
MT-ND3, ATP1B3, MT2A, EMP1, RRAD, ATP5MG, PNPLA8, COX7C, MAFF, PSMB4, UBC, FAM21D, WTAP, SMPX, MTCH1, GNG11, DDX5, DYNLT3, RAN, IGFBP3, NFKBIZ, PNP, BZW1, C11orf96, NFKBIA,
NFIL3, NDUFA3, MYBPC3, GOT2, SLC25A25, FAM162A, HLA-DRB1, MYADM, KLF10, RPS29, ANKRD1, EFNA1, BZW2, NDUFA12, EGR3, ATF4, LOC100129361, NFE2L1, CFD, ART3, TRIM63, GPAT3, LOC100129282, TIPARP, FOS,
CRYM, FOSB, SIK1, ERRFI1, CD83, COX6C, SPARCL1, BOLA3, HSPA1B, SGK1, ALDOC, GSTO1, MGST3, BAG3, PLPP3, CXCL2, HK1, FOXC1, GADD45G, HSPA8, SLC2A3, ARF4, PDE4B, GADD45B, PSMC1,
MT-ND2, RPL27, GPR183, ZNF331, RBPMS2, ZNF410, INPP1, MYC, PRDX1, FERMT2, LPL, HAMP, BCAS2, YWHAE, BEX3, TUSC1, UNC45B, SAT1, RGS2, CRYAB, CDH19, PABPC4, FAU, COX6B1, PLK2,
IRF2BPL, HAS1, PTX3, GCH1, XIRP2, ADAMTS1, DDX21, JUND, TNFRSF10B, PRRX1, FLNC, CDC123, TCEAL9, UQCRQ, TNNC1, PDK4, CCN1, STOM, SOX7, HSPA1A, ZFP36, NDUFB1, SLN, SLC25A12, CSRNP1,
PDLIM1, DUSP1, TXNIP, H3-3B, LGALS1, MAT2A, MT1HL1, EIF4A1, INHBA, DNAJA1, IFI16, H2AZ1, NR4A3, PGAM2, ADM, RCAN2, PFKFB3, TRIB1, MRPS24, LITAF, FAM177A1, GJA1, FNIP2, COX5B, PHF13,
EIF1, IDI1, FAT1, BTG2, MT-CO2, BAMBI, NPPA, MGP, NDUFS5, NCOA7, EIF4A3, C4orf54, NGRN, SRL, HSPH1, KPNA2, LRRC8A, TFRC, IER5, HIF1A, BHLHE40, ARID5B, ATF3, MT1X, CTSL,
S100A16, GOT1, CEBPB, ETS1, AKR1C1, MAPRE1, SERPINE1, PSMA6, NDUFB9, WASHC2C, RPL32, MYOZ2, SNRPG, TDG, CHSY1, PFDN2, PPP1R3C, AGT, MT1H, VCAM1, LOC100505584, NOP58, TMOD1, THBD, ETS2,
PRDX6, LAPTM4B, ATP5MK, JUN, PALM2AKAP2, XIRP1, TYRP1, TUBB6, SYNDIG1, NR4A2, TP53BP2, DCAF6, SRGN, COX4I1, CXCL1, CEBPD, WARS1, INSIG1, UGCG, VDAC2, LOC100289049, COX7A1, IRF1, CISD1, TUBB3,
EGR1, HNRNPA3, SRSF3, OTUD6B-AS1, SPATA24, FHL2, ATP5MC1, DUSP6, OAZ1, TMT1B, GNG5, CASQ2, IER2, HSP90AA1, POPDC2, GABARAPL3, ELOC, IL1R1, AKR1C2, TSC22D1, TNNI3, ACTA2, NDRG1, PPIA, PSMA1,
CCL8, HOMER1, PDLIM3, CSRP3, YWHAG, BTG1, PEA15, RPF2, COL4A1, CYP1B1, MSMO1, CXCL8, AKAP12, UAP1, CCN2, PNRC1, TNFRSF12A, TPM3, CCL2, TUBA1B, DUSP2, HSPB7, PIM1, LAMB2, ETF1,
STC1, ATP5F1C, SELE, RPL24, JUNB, ITPRIP, HHATL, PLIN2, PTPRO, MYL2, CMC2, PPP1R15B, MAP1LC3B, RCAN1, MT-ND4, ARRDC4, LMOD2, ANXA5, H2BC21, LATS2, GEM, EIF3H, NDUFA13, GLA, ATP5ME,
TNFAIP6, CD59, TP53INP2, TUBA1A, ITGB1BP2, OTUD1, TFPI2, UBB, PKIG, RND3, LOC401317, MYL7, UGDH, HLA-E, HIGD1A

Down-regulated or lower (209):
ANXA8, TMSB4X, HPR, NIBAN1, GSDME, EEF1A1, KRT19, LUM, TXNDC5, CFHR1, RPSA, ITLN1, SPARC, CREG1, FLRT3, RPL3, C7, ALDH2, RPS3, OAT, ITGAV, TECRL, LTA4H, RPS26, RPS28,
CFH, FZD7, TPM1, SLC40A1, PTGES3, FAM13B, CAPN2, MEST, EEF2, RARRES2, PLN, EEF1A1P9, HEG1, TMEM123, COL3A1, NOP53, MEIS2, TCAP, RPS18, BEX4, TM9SF2, DYNLL1, SMIM15, NIPSNAP2, HTRA1,
RPL5, GAS1, JCHAIN, EFEMP1, PTGIS, RPS12, RPS2, CFB, CCNG1, MYL6, CYBRD1, BTBD1, KRT18, CFI, RDH14, ITM2B, EIF4A2, ADIPOQ, YAP1, RPS8, RPLP0, EID1, TMT1A, SMIM30, RPL14,
IGHG2, MORF4L1, EEF1B2, ARMCX1, AQP1, SARAF, RPL11, MYL3, OGN, RPL34, PROCR, CYAT1, TMEM14B, DSP, MARCO, RPS6, RPLP0P6, PROS1, RBM24, KCTD12, CALM2, GPM6A, CYFIP1, CALB2, ISOC1,
GPNMB, SCP2, RPL12, ACADM, CRIM1, RPL9, NEK7, NACA, RPL30, BMI1, RPL7, DDX39B, B2M, RPL4, ATP5PF, IMPDH2, HBA1, C1S, PPIB, ANXA4, RACK1, QARS, REEP1, ADH1B, UPK1B,
IGKC, RPS25, RPL13A, SEMA3C, NPTN, SLPI, HMGN1, RPL6, C6orf62, MT-CO3, TGFBR2, DKK3, HLA-A, NBPF9, TNNT2, WT1, RBP4, DSG2, EIF3L, RPS3A, PRG4, CD81, RPL8, CETN3, PLA2G2A,
RPLP1, RPL13AP6, SERINC1, PRKAR1A, ACTG1, NBPF14, HP, CCDC80, SYT4, SRP9, SPHKAP, DPYSL2, MYL12B, RPL17, NPM1, AIDA, NSA2, PSAP, ECRG4, SELENOP, SLC25A6, SYNE3, CDKN1B, C6, TOB1,
HBB, HERPUD1, EEF1D, SERPING1, RPS23, NPC2, C1R, TMEM176A, C4A, DENND6A, NEXN, EIF3CL, SULF1, PLSCR4, TIMP1, RPL36AL, BCHE, EIF3E, S100A10, MT-CO1, EMB, C2CD5, MB, SEC11A, IGK,
C3, NBPF15, NUCKS1, HLA-B, ERMP1, TPT1, RAD21, NDUFA5, CPE
